Gene set: EIF2AK1 knockdown 96h MCF7
Species: Homo sapiens
Database: Enrichr library L1000 Kinase and GPCR Perturbations
Set type: genes differentially expressed after knockdown, knockout, mutation or overexpression of the named gene
Resource: https://clue.io/

Up-regulated or higher (300):
A4GALT AANAT ACAA2 ACTL7B ADAM18 ADAM30 ADAM7 ADGRL4 ADM2 ADRA1A AFG2B AGAP2 AGRN AGRP AKAP5 ANO2 APC APOL5 AQP6 ARHGAP15 ARID3B ARL2BP ASIC4 ATPAF2 ATXN2L
B3GALT1 B3GALT5 BCL9 BCO1 BEGAIN BMP3 BOK BORCS6 BPY2 CACNA1B CACNA1E CACNA1I CCDC134 CCDC40 CCDC87 CCDC9 CCIN CCL27 CEACAM21 CELF3 CFAP410 CFTR CHMP4A CHRNA4 CHRND
CHRNE CIB2 COL19A1 COQ8B COX6C CPS1-IT1 CRISP1 CROCCP3 CRX CRYBA1 CRYBB1 CRYBB2P1 CTCF CUL2 DAB1 DAGLA DCLK2 DEFB126 DGAT1 DIO3 DKFZP434A062 DLC1 DLG4 DNAJC8 DNM1
DPF1 DYM DYRK1B EDDM3A EDDM3B EFHC1 EHMT1 EIF1B EMX1 EPM2A EVX1 EXOC6B FAABTP FAM153A FBXO24 FFAR3 FGF18 FOXC2 GABRQ GAGE1 GAS8-AS1 GBX1 GDF11 GDF2 GFER
GFRA3 GGTLC2 GH2 GIPR GJC2 GK2 GLRA1 GLUD2 GNAT3 GOLGA6A GOLGA8G GPR132 GPR162 GPR50 GRAP GREB1L GRIK3 GRIK5 GRIP1 GSG1 GUCA1B GUCA2B GUCY2D H4C6 HBB
HCN4 HEYL HHLA2 HLA-DOA HNF4A HNRNPA3P1 HOXA4 HTR4 HTR6 HTR7P1 IDH1 IFNAR1 IFNW1 IGHMBP2 IGSF9B IL23A IL9R INE1 INF2 ING1 ITGAL IVD KBTBD4 KCNC2 KCNJ5
KCTD17 KDM8 KLF17P1 KRT33A KRTAP1-3 LIG3 LOC100131532 LOC440792 LOC729164 LOC79015 LRIT1 MAGEC2 MAP3K13 MAPK8IP3 MARK4 ME2 MEF2D MERTK MIP MTNR1B NAA60 NCOR2 NCR3 NEURL1 NFATC4
NOVA2 NPVF NPY4R NR2C1 NRAP NUDT7 OBP2A OR10H2 OR2J3 OR3A3 OR7A10 OR7A17 OR7E87P PAPOLB PCDH11Y PCDHA5 PCDHGA11 PCDHGC3 PDE11A PDE6A PDIA2 PDLIM4 PDZD7 PGK2 PIGQ
PIWIL1 PMFBP1 POFUT2 PPIL6 PPP4R4 PRDM9 PRM2 PRSS22 PTPRB PTPRH PURG RAB3D RAB40A RAI1 RCE1 RCVRN REEP4 RERE RHOC RIN1 RINT1 RNF122 RNF126P1 RNPEP RPL24
RTEL1 S1PR2 SARDH SCTR SDHB SEMA3D SEMA6B SERPINA4 SH3BP1 SHANK1 SIGLEC8 SLC15A1 SLC25A16 SLC49A3 SLC66A3 SLC6A20 SLC6A5 SLC9A3 SLC9A5 SMAD5-AS1 SMAD6 SMG7-AS1 SMG9 SOCS7 SOX14
SPI1 SPTBN5 STRADA SUZ12P1 TAS2R3 TBC1D2B TBX4 TCN2 TEX12 TGFB1 THAP3 TIMM22 TLX1 TMEM121 TMPRSS15 TNFRSF13B TNFSF11 TNFSF12 TNFSF15 TNKS TRIM17 TRIM3 TSKS TSPAN9 TUBA1B
TULP1 TULP2 TXNRD2 ULK4 UNC93A UNC93B1 USB1 VAV1 VEZT VPS53 WDR55 WDR62 XIST XRCC1 ZBTB14 ZFP30 ZFR2 ZNF224 ZNF235 ZNF254 ZNF335 ZNF446 ZNF671 ZNF813 ZNF821

Down-regulated or lower (300):
CNGB3, RIMS2, HS3ST3B1, DCAF13, ZFYVE9, ITGB1BP1, ZNF549, ADAM12, ACOXL, TBC1D22A, RFXAP, TUB, RRP1, NTF3, SLC22A6, LATS1, RPL10, NAA35, RBP3, TRIM25, YBX3, OR10H3, SCNN1G, RPS16, EEF2KMT,
DLGAP2, PTPRJ, TNNI3K, PKD1L1-AS1, RNF40, MFAP3L, BICD2, INVS, MC2R, TTTY2, CFAP70, ABCF2, SLC7A1, HOXD12, PLA2G2F, PPARA, DENND2D, GPR52, ZNF157, OR2B2, HSD17B10, CYP4A22, MUSK, MASP1, SAFB,
PLA2R1, HEATR1, SYT2, MTOR, ADRA2B, ZZZ3, CLDN14, POMP, SLC5A7, FLT4, IL17A, RPL13, HEXA-AS1, MRE11, FLJ21369, IDI2-AS1, ZNF355P, AP4E1, WNT8B, PRX, MCM3AP, POLR3F, POU6F2, CDKL5, C3orf18,
MPL, TTC22, MARS1, RPS6, NDST1, OBSCN, TBX6, ZNF460, DIAPH2-AS1, MIF, SMIM2, CCT3, NPHS1, PER2, TM9SF3, LOC51145, CYP2R1, PWP2, SLC5A4, EIF5B, TMOD2, KRT38, AMELY, ANP32CP, RAD51B,
LOC57399, GSN-AS1, ZMYM6, DTNB, PRY, MEAK7, OR1A2, SCAND1, RPL8, POU4F3, TTC4, CST8, APBB1IP, EPRS1, SCN10A, KCNB2, KCND1, FRAS1, LOC100134713, PREX2, ALDH1L1, PCDHB17P, CHRM2, RGP1, HERC3,
PDCD11, CHRNB4, ADCYAP1R1, ARHGEF4, SNX29, TMEM209, MUC8, TAF1B, PPBPP2, RXYLT1, PPIA, PMCHL1, SH2D3A, ULBP1, FAM135A, PEX16, ACTR5, ADAM5, ZNF286A, TBL1Y, SBNO1, KPNA6, SNAPC5, RGS6, KCNG1,
ZBTB7A, NPY2R, ARR3, DHX57, GRIN2A, DLGAP1, HTR7, SCIN, MED25, EFCAB6, CNR2, BLTP1, RNASEH1, MT4, ZKSCAN8, TFIP11, PSORS1C1, TBCCD1, KDM4B, CABP5, IFNA5, PLCH1, SIRT3, CDH20, KCNK12,
FASTKD4, URB1, DOHH, ATF7, LOC400084, TTPAL, SRRD, QTGAL, PIK3R4, TYW1, TAAR5, KLHL29, FETUB, AKAP6, CLP1, BUD31, MAP7D3, RARS2, STRN, ITGB1, SH3PXD2A, OR1A1, KSR1, INHBC, DCAF4,
KLF8, CIITA, KLHL35, DRICH1, PKNOX2, CCT8L2, C10orf95, PRKACG, EFNB3, CYP2A7, TEX28, PDPK1, CYCS, LOC100131510, SGCD, PYHIN1, DOCK5, DRD2, PLAAT2, QSER1, NUDCD3, EDA, LOC100507009, MORC1, ANKS1B,
TECPR2, ILF3, TXNRD3, HRH4, EIF5A2, ARSF, UBA3, HMHB1, SIN3B, TUBA8, GABRA3, RPS6KA6, TAS2R8, DPH5, PACS1, LOC100505960, LOC730227, PSG1, KRT35, PUF60, IGHG1, UCP1, SIRT6, ALOXE3, USP2,
GTF2H1, MYBBP1A, ACSM1, WDR3, TUBA1A, TRPC5, CPLANE1, CMKLR2, TEX13A, ERC1, SCN5A, DGCR5, SERPINA10, OR7C2, TAS2R16, RPS7, ZNF749, PRODH2, IFNA21, ZNF343, KCNH6, ALLC, ARHGEF10, NEK1, RPL3,
FLJ13224, STX17, OPRM1, RHO, COA7, ZNF484, CNDP2, AFF2, ERP29, SLC19A4P, CLCN5, TRHR, KCNK13, XIAP, MINAR1, TBXA2R, CEBPE, GTF2A1, GNRHR, MRTFA, KIF5A, TRMT1, UBE2D4, LRRC61, PROP1
